PPP1R1A
Homo sapiens, CM4AI KOLF21J CRISPRi Gene Perturbation Atlas, Harmonizome

Up-regulated genes (221):
ACACB, ADH1A, ALPG, ANXA13, APOBR, APOH, ASCL1, ATP13A5, ATP1A2, BCL2L13, BCO1, BDKRB1, BHMT2, BORCS6, BTNL2, BTNL3, BTNL8, BYSL, C6orf58, C9orf152, C9orf57, CALR3, CAPN7, CCDC42, CD8B,
CDAN1, CDKN2A, CEACAM5, CEP295NL, CER1, CFI, CHURC1, CLEC4G, CLPB, CNTNAP3, COXFA4L3, CRH, CRYGA, CTNNAL1, CTNNBL1, CTSS, CXXC5, CYP4B1, DEFB108B, DKK1, DLX5, DNAI4, DNAJC14, DNAJC22, DUSP10,
EDAR, EDN3, ELOVL7, EMD, EMILIN1, ENDOU, ENPP7, EVI2A, FAM107B, FAM167A, FAM177B, FASTKD1, FATE1, FBXL8, FFAR4, FNDC1, FOCAD, FOXD1, FOXI2, FRK, FZD5, GARIN1A, GCGR, GFRAL, GLYATL1B,
GNRH2, GPAT2, GPR75, GPRASP3, GYPB, H2BC5, HBG2, HCFC1R1, HIC1, HOXB9, HRC, HUNK, IFNL4, IL11RA, IL37, IL40, INO80, INSRR, IRX4, ITGAD, KAT2A, KCNK15, KISS1, KRTAP5-7, LIMS3,
LOC114841035, LTB, LURAP1L, LY6G5C, LYPD4, MAB21L1, MAP6D1, MBLAC2, MIB1, MIPOL1, MISP, MNX1, MRPL16, MS4A6E, MSLN, MSMP, MSX2, MT1F, MTCH2, MYCL, NAB2, NAXE, NDUFB6, NLRP9, NPAS4,
NRAP, NT5C1A, NUP88, NXPE4, OR10G4, OR13A1, OR1C1, OR2AJ1, OR2B11, OR6B1, OSR1, PAIP2, PDIA2, PDZD9, PF4V1, PGC, PIK3CG, PIWIL1, PLA1A, PLEKHH3, PLEKHS1, PLG, PNMA6F, PNPLA1, PPP1R37,
PROSER2, PRSS41, PSMB4, PTCRA, PTER, PTPRN2, RAMP1, RBMXL3, RCN3, RHAG, RLN3, RMI2, RNASE7, RNF24, ROPN1L, RP1, RTL4, S100A7, SAG, SAXO3, SCRT1, SEC24D, SERPINB8, SFTA2, SIPA1L1,
SLC26A1, SLC26A9, SLC32A1, SLC39A2, SLC7A9, SSTR3, STAP1, STK25, STRA8, SUN3, TAL1, TAS2R10, TBC1D19, TBC1D21, TBR1, TBX3, TEX13A, TIGIT, TLR8, TM4SF4, TMEM225, TNFRSF10C, TNFRSF19, TNFRSF21, TNFRSF6B,
TPPP3, TPSB2, TRABD2B, TREML1, TRIM29, TRIM63, TRPM8, UBXN7, ULK2, UROC1, USP29, VCX3B, VPS26A, VSIG10L2, VWA5B2, WFDC1, XAF1, ZG16B, ZNF592, ZNF716, ZPLD1
